# CPC014 SKB 24H-BRD-K70161581-10.0

Organism: Homo sapiens
Source: Enrichr library LINCS L1000 Chem Pert
Set type: genes differentially expressed after treatment with a drug or compound
Resource: https://clue.io/

Up-regulated or higher (47):
GADD45B, CARMIL1, CASP6, DNPH1, ARSL, BRCA2, CCHCR1, CD40, SLC2A6, TWF2, ABCA4, PPP1R17, CYP2J2, BIRC2, PAX4, VIPAS39, AMDHD2, APC2, CBX1, BLOC1S1, PLCE1, ADRA1A, ADRA2B, BZW1, DCAF11,
AHNAK, NKAPD1, NOTCH1, EDDM3B, STIMATE, AICDA, TIMCC, GYPA, PSMB8, AP1S1, CCNA1, GTF2H3, AKT1, GHR, HCG4B, C19orf53, FOXG1, ERAL1, IL21R, FAM135A, STAMBP, GRN

Down-regulated or lower (46):
ABCC6, ALDH7A1, ANK3, ATP8B2, BAD, CDR1, CHD7, DNMT1, FOSL1, GAPDH, ITGB4, KYAT3, MSH6, NFIB, NOX1, NPAS2, PAICS, POLR1HASP, PRAMEF11, RARB, SLC27A3, SMG7-AS1, SPICE1, TCF12, TOR1A,
VPS26C, ZNF783, ZNF787, ZNF79, ZNF821, ZNF83, ZNF839, ZNF84, ZNF93, ZNHIT1, ZNHIT2, ZNHIT3, ZNHIT6, ZNRF4, ZP2, ZPBP, ZRSR2, ZSCAN12, ZSCAN16, ZYX, ZZEF1
